# CPC006 AGS 6H-trichostatin a-10.0

Organism: Homo sapiens
Source: Enrichr library LINCS L1000 Chem Pert
Set type: genes differentially expressed after treatment with a drug or compound
Resource: https://clue.io/

Up-regulated or higher (169):
ABCC8, ABR, ACADL, ACKR4, ACOX1, ACTL7A, ADAM28, ADAMTS7, ADCK2, AGL, AHCYL2, AIMP1, AK2, AKR1C2, ALAD, ALAS1, ALDH7A1, ALG12, ALG8, APAF1, APBA1, APOE, APOOL, AQP4, ARF3,
ARHGAP28, ARHGAP35, ARIH1, ARL4C, ARSD, ASIP, ATAD2, ATP6V1D, ATXN2L, AURKA, AURKB, AVP, B9D2, BAP1, BAX, BBIP1, BCAR3, BIRC2, BMP10, BMP15, BNIP3, C10orf95, C11orf71, C1orf35, C5,
CA12, CA4, CAB39, CACNA1D, CALCRL, CALD1, CAPN9, CARMIL1, CCDC144A, CCDC59, CCNA1, CCNA2, CCND2, CCR1, CDC16, CDKN1C, CELSR3, CEP72, CFAP298, CHMP4A, CIB2, CLCA2, CLEC4A, COCH, COL1A1,
COPS7B, COPS8, CRH, CRISP1, CYFIP1, CYP51A1, DCHS2, DDX42, DDX52, DHRS12, DHX32, DICER1, DMTN, DMWD, DNAJB4, DNASE1L3, DNMT3L, DRD1, DST, EDEM2, EDEM3, EDNRA, EPHA3, EPOR, ERBB3,
EXOC7, FAH, FKBP3, GADD45A, GAR1, GHR, GNAI3, GNAQ, GNB5, GOLGA1, GTF2H3, GYPA, HEMK1, HFE, HIGD1B, HMOX2, HOMER3, HSP90AA1, HSPH1, HTR5A, IGFBP1, ISOC1, ITFG1, ITGA7, JAG2,
KAT2B, KCNN1, KCNN4, LDHC, LGR5, LINC00588, MAP3K4, MCOLN1, MELK, MLLT11, NFIB, NOTCH1, NPM1, NPTN, NREP, NUBP2, PACSIN3, PATJ, PDE4A, PLS1, POU3F2, POU5F1P4, PPP2R5D, PRCP, PROS1,
PTPRC, PTPRF, RAB3GAP2, RASA1, RELB, REX1BD, SLC14A2, SLC25A5, ST3GAL6, TAF9B, TCP11L1, UTP14A, XK, ZNF586, ZNF593, ZNF821, ZNF83, ZNF862, ZNF91

Down-regulated or lower (100):
ACTR2, ADA, ADRA1A, AGER, AHSP, AIMP2, AKIRIN2-AS1, AKR1A1, AKR1C1, AKT3, ALOX5, APOBEC1, ARHGAP25, ARID5B, ASGR1, ATP2A3, ATP6V1D, ATRAID, ATRX, B3GALT1, BAG3, BAHCC1, BBIP1, BBS4, BMP4,
BMP7, BPHL, CAPZA2, CAPZB, CASP3, CBS, CD6, CDH6, CDK5RAP3, CDV3, CEP57, COX5B, CRIM1, CROCC, CSPG5, CTNNAL1, CYP1A1, DAXX, DCAF6, DDX3X, DKK4, DMAC2L, DNAJC4, DNAJC6, EBLN2,
EMILIN2, EPHA4, ESR1, EVA1B, FAM120A, FAM149B1, FBXO42, FKBP1A, FXYD7, GAA, GABRR2, GATA1, GFPT1, GMDS, GNL3L, GPR137, GRIN1, GUCA2A, H3C8, HADHA, HILPDA, HMG20B, HNRNPH2, HRC, HRH3,
IFNA2, IL16, MVB12B, MYBL2, NOSIP, OR7C1, PCLAF, PCM1, PLEKHH3, PRDX6, PRR15L, RAB3GAP1, RFX5, SH3BP5, SMNDC1, SOX11, TCERG1, TIAM1, TUBB6, VIPAS39, VPS72, XPNPEP1, ZC2HC1C, ZNF148, ZNF232
